# CPC006 SKMEL1 6H-15-deoxy-?12,14-prostaglandin j2-10.0

Organism: Homo sapiens
Source: Enrichr library LINCS L1000 Chem Pert
Set type: genes differentially expressed after treatment with a drug or compound
Resource: https://clue.io/

Up-regulated or higher (51):
AAGAB, ADCY9, AKAP13, AMZ2, APOOL, ASIC2, ATP6V1E1, ATRX, BSPRY, CD84, CD86, CNNM3, CTTN, DDR1, DICER1, DNAJC9, DPF2, DR1, EDEM1, FSHB, GAPDH, GOSR2, HSP90B1, HSPH1, IFI44L,
ITGA4, JMJD7, LOXL1, MAP7D1, MELK, MPP3, MVB12B, NREP, NSUN6, OLFML2B, PHGDH, PRB1, PTK2B, RITA1, RPP38, SMG7-AS1, SYNGR3, TATDN2, TBX10, TJAP1, TP53BP2, TRPV6, UBE3B, VPS26C, XRCC4,
ZNF586

Down-regulated or lower (58):
SUV39H1, HLA-DRA, ALDH4A1, ARHGEF10, EIF4B, AAK1, KLHDC8A, CPNE6, BAD, FMO2, PLSCR1, IRF5, ZNF79, NR3C2, BBX, AP1S2, PLEKHH3, DNTTIP2, MMP1, AOAH, GPRASP3, ENPP1, BMAL1, CDC14B, EIF4E,
TANC2, COX7A2, ATP2B1, TGM1, PVR, USP22, ITCH, CYCS, AFF1, TMEM230, CCNC, ALPL, STX1A, EPS8L2, NR2E3, GPR65, CADM4, APMAP, INPP5B, BBLN, IL17RB, ADAR, QTGAL, GYPA, NEU2,
SPAG7, DCAF11, TALDO1, NR3C1, BAHCC1, IDH3G, CELSR3, OGT
